# POU3F3 KD MOUSE GSE62033 CREEDSID GENE 2618

Organism: Mus musculus
Source: Enrichr library TF Perturbations Followed by Expression
Set type: genes differentially expressed after knockdown, knockout, mutation or overexpression of the named gene
Resource: http://www.ncbi.nlm.nih.gov/geo/

Up-regulated or higher (342):
Mrps27 Foxd1 Acadl Cep44 Mnd1 Rbpms Pfdn5 Sqor Mre11a Rasgef1a Sde2 Caap1 Bmal1 Tamalin Copz2 Polq Hnrnph3 Vav3 Zc3h8 Ccdc163 Ap4m1 Rnf169 Nsun6 Mrpl45 Katnal1
Kif2c Usp25 Hdac9 Pfkfb3 Gins1 Eif4a2 Napb Tube1 H2ac4 Malt1 Herc6 Fbxw4 Scml2 Cenpw Nsun7 Srbd1 Ccdc18 Wdr17 Adat2 Osbpl1a Pctp Uhrf2 Pcdhb2 Ccdc34 Pcdhb4
Spag5 Depdc7 Cnn2 Golim4 Taf1a Neil3 Zswim7 Arhgef18 Haus5 Esx1 Snord32a Mthfd2l Mllt3 Mir19a Rida Tinf2 Des Tfdp2 Incenp Tgif1 Scp2 Ttc12 Ncapg2 Pgbd5 Ppp1r15a
Snord15a Cep72 Bora Zfand1 Gpsm2 Cdca5 Saal1 Rhebl1 Cenpf Nde1 Snord37 Nemp1 Rad54b Matn3 Lipa Nsl1 Ifitm3 Nfatc2ip Cdc25c Cebpg Sptssa Sh3yl1 Spata6 Wls Decr1
Spats2 Kif11 Srxn1 Ttc39c Cenpa Mir15b Palb2 Trim23 Nfil3 Cxcl10 Aldh2 Xpa Kif15 Cenpe Mrrf Exog Rny3 Auh Chka Impdh2 Mir27b Zhx2 Nqo1 Abraxas2 Utp14a
Mgarp Gba2 Trim59 Snord53 Tbc1d31 Prkg1 Ppid Ddx19a Rfc3 Yif1b Trmt13 Ptgr1 Pms1 Anxa4 Srd5a1 Rpl22l1 Snord61 Cyp39a1 Ccnjl Trpt1 Arhgap18 Cdca7 Mfge8 Gstk1 Insl6
Melk Gemin2 Mdp1 Mettl16 Cryz Magohb Nsf Ndc1 Adgra2 Plag1 Fbxo5 Cenpu Ark2c Hpse Nfyb Ccdc15 Phyhd1 Carf Tfam Tdg Fam185a Tmem63a Nme4 Ppfibp2 Ptpn21
Pax3 Chpt1 Tpk1 Mtfr2 Surf1 Snhg5 Eme1 Angel1 Cenph Mybl2 Snord1b Rcbtb1 Rufy1 Dzip1 Esco1 Mettl1 Gas5 Slc25a30 Dnajc27 Rnd3 Tuft1 Plekhf1 Rpain Sclt1 Kif14
Cntrl Irak3 Katnbl1 Map3k1 Chd1l Kif23 Ccdc14 Lix1l Bex4 Naalad2 Rab30 Filip1 Ptgr3 Ago4 Snora75 Trit1 Ndc80 Ggct Isg20l2 Rgs10 Slc43a1 Smc4 Pcdhb3 Anp32b Prkd2
Mri1 Cenpi Fxyd1 Klhdc1 Rbm17 Mapkapk2 Depdc1b Pkia Mpp7 Acvr1b Myo1b Rad51b Efhc2 Snrnp48 Snord57 Castor1 Ptgfrn Nexn Snord68 Psrc1 Snord42b Ccdc77 Soat1 Cilk1 Eid1
Rhob Gsta4 Gys1 Zranb3 Acadm Wdr31 H2az2 Dnajc18 Chek2 Ddx52 Gar1 Mrpl19 Cbr3 Efcab7 Hycc2 Tjp2 Hhat Tcf19 Blvrb Snord33 Gemin6 Renbp Snora21 Rab32 Cep57
Zbed3 Usp44 Rpl13a Terf1 Oard1 Cenpm Qtman Pask Mir15a Sesn3 Sox11 Timp3 Lrrc49 Msantd2 Magea5 Eral1 Pcdhb11 Parp11 Tmem144 Cenpp Rad54l Ppy Tmem71 Pik3cb Cdca2
Tma16 Txnip Ccdc71l Gca Snord49a Prim1 Srsf4 Kcnab1 Lfng Cenpl Rbm12 Echdc1 Chek1 Trib3 Csrp2 Tlr3 Spice1 Pltp Plek2 Rabl3 Rest Ift80 Kdelr3 Pcdhb9 Spdl1
Mettl18 Mis18a Eci2 Ttk Kcnk5 Snora65 Pate2 E2f6 Pcdhb10 Ska3 Cdc25b Glod5 Aldh5a1 Sgk1 Qtrt2 Rad9a Cep55

Down-regulated or lower (202):
Abca2, Acad11, Ace, Ache, Adam19, Adamtsl2, Adcyap1r1, Adra2b, Aebp1, Alg2, Angpt2, Ap3d1, Arhgap1, Atp1b1, Atp7a, B3galnt1, Baalc, Bace1, Bcap31, Bpnt2, Btd, Btg2, C1ql1, Ccdc116, Ccnd3,
Ceacam1, Cend1, Cfap221, Chd9, Chga, Chgb, Chrna3, Chst15, Cibar2, Cln5, Cnga3, Cntfr, Cplx2, Crip1, Cthrc1, Dbh, Diras2, Disp2, Dlc1, Dock2, Dusp5, Edem3, Elfn1, Enpp1, Entpd7,
Eogt, Erlin2, Etv1, Faim2, Fam135b, Fkbp14, Flnb, Fmr1, Folr1, Fstl4, Fuca2, Fxyd5, Gabarapl2, Galns, Galnt5, Garnl3, Gas6, Gast, Gchfr, Glp1r, Glt8d2, Gnptab, Gpr119, Gpr12, Gpr146,
Greb1l, Grk3, Hacd4, Hmgcs1, Htr3a, Htr3b, Id2, Idi1, Ifngr2, Igfbp5, Igsf21, Igsf23, Il13ra1, Inhbe, Itga1, Itga2, Kcnip3, Kcnn3, Kiss1r, Klhl13, Kmt2c, Layn, Lgi1, Lix1, Lnpep,
Lrrn4, Lrrc3, Lss, Ltbp3, Ly96, Man1c1, Map6d1, Mblac2, Mcfd2, Mesd, Mical2, Mir218-2, Mir568, Mmgt1, Mob1b, Mpc1, Mrgpre, Mrgprf, Mrtfb, Msmo1, Mst1, Mtx2, N4bp2, Ncam1, Ngfr,
Nipal2, Nos1, Nptn, Npy, Nrp1, Nsdhl, Nsg1, Olfml3, Optc, P2rx3, P3h3, P4ha3, Pam, Parva, Pdzd2, Peds1, Phykpl, Pi16, Pla2g3, Plaur, Pld4, Plpp1, Plxna4, Plxnc1, Plxnd1,
Polr3g, Pomgnt2, Ppfia2, Ppp1r10, Prokr2, Prr9, Ptgs1, Ptprr, Rbpjl, Ropn1l, S100a1, Sc5d, Scn9a, Sctr, Sdc3, Sec61b, Sez6l2, Shisa7, Slc24a2, Slc26a2, Slc41a2, Slc44a2, Slc7a3, Slc8a1, Slit2,
Slit3, SNORA3A, Sqle, Ssc5d, Syt1, Syt7, Tafa1, Tanc2, Taok1, Tasor, Tbx20, Tenm4, Tgfb3, Tlcd3a, Tmem106b, Tmem214, Tmprss7, Tmtc1, Trpc7, Tshr, Tspan18, Ttc13, Ttc28, Ufsp1, Uqcr11,
Vamp1, Zcchc12

Study: GSE62033
